BRD-K42879623
Homo sapiens, Harmonizome dataset LINCS L1000 CMAP Chemical Perturbation Consensus Signatures

Set type: small molecule perturbation
Association: gene-small molecule associations by differential expression of gene following small molecule perturbation
Measurement: gene expression by L1000 assay

Increased expression (194):
MICAL1, MINAR1, ESRRG, DNAJB2, TRADD, MAN1C1, KXD1, KIF16B, PPARGC1A, SLC12A3, MAGI2, RNPS1, HTN1, LONP1, ANKRD11, SLC2A3, PDSS2, GEMIN8, FAM13A, FLCN, AKT3, CASC3, LDLRAD4, SLC9A2, OPRPN,
ALG13, MUC7, FLT1, SATB1, RIC3, NLGN1, SFI1, ZBTB24, IL1B, NR2F1, DRAM1, DENND2B, CARD9, PPFIBP2, KBTBD11, MAP2K7, DUSP5, PCLO, NPHS2, HTN3, GALC, SNU13, EIF2D, BBOX1, SMURF2,
IKBKE, AZU1, WBP2, TLE1, LYRM1, KCNK3, PDGFD, TBX3, BMP2K, FBXL14, DET1, FHIT, DALRD3, MSN, SCN3A, PBX1, COTL1, ZMIZ1, PDZK1IP1, BMP2, CYP17A1, TRPM1, CREB3L2, GRB10, THAP10,
DTNA, PLK2, QTGAL, RGS5, PHAF1, EDNRB, SPRED2, APP, CACNA1D, GABRG2, DENND4A, TMEM204, UBXN6, PRKCA, TNIP2, VEGFA, FAM174B, TOX, SLC22A13, PIP, AMPD3, IER3, HPS4, USP32P2, HGS,
SH3BGRL, TLN2, BAG5, RAB36, CCDC82, PRKN, SLC38A10, KCNN2, CTSG, NETO2, GJA1, PPP1R9A, KLF11, KCNK12, KCTD3, COQ7, CDADC1, HGF, TRHDE, VPS9D1, FBN2, PNMT, PRPS2, RNASE3, PRPSAP2,
NFATC1, QSOX1, KRT19, RET, PPP1R15A, UMOD, STAB1, CD28, KRT38, CLCN4, POLR1B, MRPS14, OLFML2A, CNTN1, CD83, WDFY3, CRTC3, TOR4A, GGT1, TCF7, ADAT1, BDNF, CDKL1, RPL23AP7, APBA3,
WWOX, TCEAL9, KCNJ16, WBP11, SEC63, RND3, PLCL1, TMEM51, TGFB1I1, TAB1, ADM, CYP11B1, INPP5K, FOXE1, MTHFD2, ENO2, WDR45B, KHDRBS3, PRG2, CXCL2, LCP2, TAF5L, NRIP2, INSRR, KCNJ5,
YARS2, JADE1, TTC19, SPATA6, KIAA0319L, SLITRK5, THSD7A, PIAS4, PITX2, BRD4, NAV2, TXN2, SLC22A2, FAM193B, FAM234B, THSD4, PLPP3, ETV3, DCAF8

Decreased expression (221):
COPS8, SNED1, FAU, ASF1B, RAB5IF, NDUFV2, ESD, GLO1, MYL2, ZC3H13, CAB39, PRKCB, GABPB1, HSD17B1, ABCD3, FEZ1, ATP5IF1, COMP, RER1, ZFTRAF1, CSRP3, PSMA2, ELK1, TNNI3, RAE1,
PRSS22, HLA-DOB, NAPG, HTR3B, FH, MICA, NDUFA10, HSPB7, CDC45, RPS15A, PRRG3, DLX5, PBRM1, CCT6A, RPL29, ABT1, ATP5MC1, CRLF1, GYS2, ATP7B, PROSER1, PSMB1, MTO1, F7, CTSD,
NDUFA8, SLC25A20, PPP1R7, ELOC, TSEN34, OSTF1, HAL, PEX13, ESPL1, MYOT, MAD2L1BP, HSP90B2P, INTS8, HDAC1, TUBA1C, APOBEC3G, TWSG1, PRPF40A, FAT4, SMC4, BAK1, ADAM28, ZDHHC14, TPM3, TNNC2,
SAR1B, IFT25, CLPTM1, IFNG, TUBG1, LRRC42, FGF18, BLMH, SAMD9, PSMD1, FOXO1, UCHL3, CSNK2B, UBE2S, TFF1, RPL15, PHF10, RMDN3, AOC1, COL10A1, SLC6A15, NCAPH, TAF12, MYCBP, GTF3C3,
MTCH2, DCTN3, PHKG2, CKM, MAB21L2, NDUFS3, GRHPR, TFPT, MTDH, PSMA5, PDE4DIP, RPL24, AURKB, TEAD3, CLDN3, ACTN2, DPM1, AOPEP, CCR5, MYH2, ATP6V1H, RPL28, AKR1C2, NDUFS1, SDHB,
CRLF3, PRIM2, SLC35A1, PSMA7, PPA1, ABCB4, POP1, PRDX6, SYNPO2L, RCC1, CWF19L1, CYP1A1, RCN2, PDE6A, NELFCD, KPNA3, CALHM2, PSMC3, OTUB2, DRC11, PSMA6, HSDL2, PSME1, RPS21, TCL1A,
PREX2, IL10RB, LBR, ACOX1, RPA2, TAS2R13, IL22, GZMB, ARL4D, ST14, CMKLR1, PSMD6, IFI30, HOXD10, TNNI2, IL2, CES1, PSMC2, CASP7, PDYN, PSMD13, IL22RA1, MBD2, CEP76, RAB11FIP1,
TUBB2A, FUCA1, RPL8, AFG2B, KIFC1, GAD2, EZH2, APOA1, ASCC1, CKAP5, POLR2G, PLA2G2A, SLN, COL8A1, AURKC, BZW1, RPL32, RPS26, CLIC3, SLC9D1, H1-2, CYP2E1, PBK, ZBTB14, RPL18,
CYP4F12, CBR1, KLK11, FBXO9, POU3F1, ILKAP, PREP, ZDHHC13, MARCO, ITGB3, ITGB5, IGFBP2, TPX2, MYOZ1, MED4, ANTXR1, PCDHGA9, CPN2, RANBP9, DKKL1, EIF4E2
